Set: risedronate
Species: Homo sapiens
Database: Harmonizome dataset LINCS L1000 CMAP Chemical Perturbation Consensus Signatures
Set type: small molecule perturbation
Association: gene-small molecule associations by differential expression of gene following small molecule perturbation
Measurement: gene expression by L1000 assay

Increased expression (285):
E2F2, USP7, ST6GALNAC2, DDX42, POLDIP2, FGFR4, BHMT2, NOTCH1, DLD, RHOD, S100A14, FBXO2, MICA, CCR6, KEL, TIMM22, KRT8, GABRR2, NECAB2, MRFAP1L1, RBM4, SLC35D1, BFAR, LSM8, SSX2IP,
VASH2, FAM13B, WDR55, PRR13, ASMT, CETN2, OR7C1, CAMK2N1, MDFIC, ST3GAL1, CCDC30, PDZK1, CANT1, AMD1, NHERF1, RAB17, NINJ2, NPHS1, DRC11, SACK1E, FMO4, ZNF365, ZNF3, TMEM100, RRS1,
THTPA, TBC1D16, TBX6, CXCR3, GOSR2, DHTKD1, OR7E14P, ZDHHC6, KLF3, CHPF2, DNAJC1, ACKR3, KCTD7, SLC35E1, IKZF1, EOLA2, CDK2AP2, SLC7A9, CEP57, DIDO1, HPD, DAP, MUC13, CNPPD1, DSN1,
ACAA1, PDXDC1, PAPSS2, UPK3B, PPP1CA, OAT, SLC4A4, NOS2, CDC6, BORCS6, EVC, TBP, ABCB11, ARHGEF15, DDA1, EOLA1, WFDC8, PROC, NPAS2, NAT8B, MAP2, FDPS, SLC12A3, NAT9, PIPOX,
BMP2K, CLSTN3, GCNT3, KCNH2, ACAT2, SLC2A10, SLC6A14, KCNJ4, RNF115, BLVRB, ASAP2, SCNN1G, TYK2, UPF1, NSD3, GPX3, REG1A, CRK, FN3KRP, CDK9, PAH, FKBP1B, KCNK15, RDH8, CDV3,
KLF1, PPP3R1, ATP6V1B1, KIAA0040, ATP6V0A4, NKAIN1, ALDOB, DCPH1, SEPHS2, NRTN, EPYC, TBX10, SLC14A2, SP140L, RNF114, SERPINB8, SPATS2, LRRFIP1, RGS9, MRPS16, PSMF1, TNFRSF13B, TACC1, DNAJB6, TLR7,
AGR2, KIAA0319, SLC22A3, RFK, MIS12, RFC1, CHUK, PAPPA2, ATP2B4, TNFRSF12A, BNIP2, CCS, HYDIN, PSAP, RABGAP1, SPINT2, EPHA1, ELP5, OSGIN1, CHODL, TUSC2, NPR3, SEMA3B, FAM90A1, RELA,
PRLR, ABCA1, RPAP2, SLC7A7, BRD4, ZNF224, CCDC6, ZNF232, GIMAP5, GFRA3, ZNF467, CA5A, ZNF134, SLC10A3, GK3, PITX1, ART4, MIR22HG, AKIRIN1, ZNF271P, RARRES1, CELF2, MAP1LC3C, SKAP2, POLA2,
UMOD, MAMLD1, CEP170B, RER1, PYY, TASL, PCDHA5, MECP2, GBA3, ELF4, CDH8, NUP210, INAVA, ALDH3A2, CAPN9, CIDEA, WTAP, KIAA1614, NMT2, AP1M2, PFKL, FZD4, STAU1, SIRT7, CLN8,
C19orf53, TLL2, ZCWPW1, ALDH2, MAGOH, TRIM16, TMEM132A, OBSL1, HLA-F-AS1, FOLR3, GFRA1, DNAH2, ZNF710, APBB2, UNC119B, PDZD2, TUBA1C, CD82, DYRK3, CDH1, AGFG2, PLAAT2, AGMAT, ZMAT3, TCEAL2,
FXYD2, ADAT1, GHRHR, CTSV, ADNP2, PACC1, DNAJC9, GABRG3, KRTAP5-9, CAMP, WNT7A, NRBF2, DACT1, SDR39U1, KRT32, INHA, SDC4, AHCYL2, MIR600HG, NPHS2, LILRA4, MADCAM1, POLR3F, ST6GALNAC5, TRPV1,
ZNF500, GNA12, KANK2, SELL, RPS7, FAM114A1, CLCNKB, KCNAB2, GP2, ERAP1

Decreased expression (310):
SIRT3, NFATC4, MYOZ3, SLC2A3, ANKRD28, NUP98, PLK1, PPARG, IFT74, PRKAR2A, CDKN1B, COQ8A, UTP18, STIMATE, G6PC3, DEAF1, NOX1, ATP10B, CCNB1, LRRC2, LSM7, CASP10, SGCD, ZBTB10, NUP155,
CCT4, NTHL1, DIAPH2, C2CD5, CENPF, FAF1, CDC20, NUSAP1, RFPL1S, CD320, SH2D2A, TRPV2, LINC00667, PSMD4, DRD2, RPA4, TARBP1, CLTCL1, CCNP, RRM1, IPO8, SLC39A2, LDB3, CHD9, SLC37A4,
SVIL, SNAP91, MYOM2, EIF3F, MFSD12, SLC5A6, TRDN, GGT5, SOX10, CCDC86, ZMYM4, NLRX1, TMEM161A, CSTF2, DNAJC12, HEMK1, CSRP3, CXCL13, SYNE3, GCFC2, CEP170, POLRMT, FERMT1, ELP4, BMX,
BUB1, TIMP1, ITGB1BP2, CBFA2T2, MTREX, LYST, PPP1R3A, MBTPS2, MYH7, TNNI2, KIAA0586, LAMC1, NKX2-2, EIF2S1, BTN3A2, CAAP1, S100A4, TNF, PGAM1, TPM3, SLC35D2, ASIC1, ZNF750, RPL13P5, ZC3H12A,
PCCB, NSUN7, ALDH9A1, CLEC11A, ASXL1, BTBD8, XPO4, RPAP1, MTR, HPSE2, CEBPE, ZFP30, NRXN2, TMEM87A, IARS2, NPEPPS, GMPS, FAR2, ACSM3, OPHN1, MMP12, SENP7, HEATR1, MVB12B, NOD1,
TP63, RTN2, KHSRP, TMEM94, STMN4, TGFBR2, SFSWAP, RNH1, DHX30, NOC4L, MYBPC1, CHIC2, VARS1, MGAM, FNTA, SATB2, CTDNEP1, KPNA5, NR0B1, CA3, SERPINB10, MT2A, FAIM2, VPS52, P4HTM,
BACE1, CHM, PODXL2, TMEM80, HOXC5, TNN, MAP3K1, COX6A2, ELAVL4, HRC, SHB, NEK2, SHOX2, GASK1B, ADAM23, SMYD3, BCAS3, BAZ1A, RCOR3, NUCB2, ARID3A, DYNC1I1, MYO16, HSD17B11, APOBEC2,
HERC2P3, CD33, SIK3, LRRTM4, XIC, PSTPIP1, ST8SIA1, FUT9, CCT7, PCGF1, DLK1, PDLIM5, B4GALT6, PHLDA2, MT1X, ACOX3, TYW1, WDR74, UBE2D4, BST1, CD79B, MOSPD2, TPK1, SOHLH2, KRT84,
S100A7, CHST11, NDUFB2-AS1, MYH1, COMT, CYP39A1, PKDREJ, UBAP2, PROX1, TIE1, MYL3, SINHCAF, ASXL2, PCMTD2, CKM, VPS11, CENPT, MRPL2, PHF10, AKAP7, NPDC1, MYH2, ZEB1, ADGRL3, UBR5,
ADGRA2, FOCAD, RFPL2, SPG11, SH3TC2, DLAT, MAGEA10, MAGEA1, TNNC2, KPNA4, SPRR2B, EN2, STEAP1B, DUSP26, NDUFC1, WDR18, TIAM1, PPM1E, SLC25A36, SIGIRR, RNF125, SUSD5, ABCD4, PLPPR1, WDR82,
MTIF2, CASQ1, NKRF, SRD5A3, MRPL24, MT1HL1, AMOT, KIF22, GPR19, TRIT1, GBP2, UQCRC1, NLGN3, BACH2, PRMT3, AKAP1, SBNO2, DCX, PIBF1, CTSG, ZMAT5, MAGEA12, MAF, ZC3H14, CDX1,
MIA3, GNG12, GPHN, SLC25A12, RNF126, CAMSAP1, PRDM10, CD69, GDAP1L1, SLC6A15, CD248, FXYD1, HRAS, AARSD1, FGF14, CACNA2D1, HAPLN2, CACNA1S, NFX1, UBIAD1, RBMS3, PEX19, ATP1B3, SHROOM2, ALX1,
HSPB3, PDE7B, AFG2B, SLCO4A1, NDFIP1, PSMD13, CXCL8, FUT8, KRT15, PPT1
